Gene list: CPC006 SKMEL1 6H-BRD-K56411643-10.0
Species: Homo sapiens
Database: Enrichr library LINCS L1000 Chem Pert
Set type: genes differentially expressed after treatment with a drug or compound
Resource: https://clue.io/

Up-regulated or higher (100):
- EML3 (EMAP like 3)
- EPS8 (EGFR pathway substrate 8, signaling adaptor)
- PRCP (prolylcarboxypeptidase)
- PSMD2 (proteasome 26S subunit ubiquitin receptor, non-ATPase 2)
- CASKIN2 (CASK interacting protein 2)
- ZNF586 (zinc finger protein 586)
- ARL6IP1 (ARL6 interacting reticulophagy regulator 1)
- IGHM (immunoglobulin heavy constant mu)
- HFE (homeostatic iron regulator)
- SMNDC1 (survival motor neuron domain containing 1)
- ATXN2L (ataxin 2 like)
- BZW1 (basic leucine zipper and W2 domains 1)
- CARMIL1 (capping protein regulator and myosin 1 linker 1)
- CCNB1 (cyclin B1)
- BSPRY (B-box and SPRY domain containing)
- CNPY2 (canopy FGF signaling regulator 2)
- BAZ2A (bromodomain adjacent to zinc finger domain 2A)
- HSD17B11 (hydroxysteroid 17-beta dehydrogenase 11)
- PTK2B (protein tyrosine kinase 2 beta)
- EIF1AX (eukaryotic translation initiation factor 1A X-linked)
- POLD4 (DNA polymerase delta 4, accessory subunit)
- CNTN1 (contactin 1)
- CD84 (CD84 molecule)
- C11orf71 (chromosome 11 open reading frame 71)
- ACO2 (aconitase 2)
- APOE (apolipoprotein E)
- TFPI (tissue factor pathway inhibitor)
- CA6 (carbonic anhydrase 6)
- CAPRIN1 (cell cycle associated protein 1)
- RAB11FIP2 (RAB11 family interacting protein 2)
- GNAS (GNAS complex locus)
- MVB12B (multivesicular body subunit 12B)
- ESR1 (estrogen receptor 1)
- UTP14A (UTP14A small subunit processome component)
- ERG (ETS transcription factor ERG)
- ALDOB (aldolase, fructose-bisphosphate B)
- NABP1 (nucleic acid binding protein 1)
- MPC2 (mitochondrial pyruvate carrier 2)
- DTL (denticleless E3 ubiquitin protein ligase adapter)
- EOLA1 (endothelium and lymphocyte associated ASCH domain 1)
- HSP90B1 (heat shock protein 90 beta family member 1)
- AKAP8L (A-kinase anchoring protein 8 like)
- DDR1 (discoidin domain receptor tyrosine kinase 1)
- RARB (retinoic acid receptor beta)
- NR2F6 (nuclear receptor subfamily 2 group F member 6)
- AURKA (aurora kinase A)
- CORO1A (coronin 1A)
- CAPN10 (calpain 10)
- INF2 (inverted formin 2)
- CPN2 (carboxypeptidase N subunit 2)
- DSG2 (desmoglein 2)
- ITGB3 (integrin subunit beta 3)
- DBH (dopamine beta-hydroxylase)
- HERC6 (HECT and RLD domain containing E3 ubiquitin protein ligase family member 6)
- DICER1 (dicer 1, ribonuclease III)
- CCL11 (C-C motif chemokine ligand 11)
- ATRX (ATRX chromatin remodeler)
- APC (APC regulator of Wnt signaling pathway)
- PHGDH (phosphoglycerate dehydrogenase)
- MMP1 (matrix metallopeptidase 1)
- NRG1 (neuregulin 1)
- NMT1 (N-myristoyltransferase 1)
- FBXL12 (F-box and leucine rich repeat protein 12)
- BCL2 (BCL2 apoptosis regulator)
- HNF4G (hepatocyte nuclear factor 4 gamma)
- TCERG1 (transcription elongation regulator 1)
- UBE3B (ubiquitin protein ligase E3B)
- CDV3 (CDV3 homolog)
- CDHR1 (cadherin related family member 1)
- BCLAF1 (BCL2 associated transcription factor 1)
- ZNHIT2 (zinc finger HIT-type containing 2)
- EEF1A2 (eukaryotic translation elongation factor 1 alpha 2)
- CEP85 (centrosomal protein 85)
- CCND1 (cyclin D1)
- AKAP9 (A-kinase anchoring protein 9)
- TOMM70 (translocase of outer mitochondrial membrane 70)
- FMO3 (flavin containing dimethylaniline monoxygenase 3)
- HOMER2 (homer scaffold protein 2)
- ERLIN1 (ER lipid raft associated 1)
- NPBWR2 (neuropeptides B and W receptor 2)
- NPM3 (nucleophosmin/nucleoplasmin 3)
- ARID1A (AT-rich interaction domain 1A)
- HSPH1 (heat shock protein family H (Hsp110) member 1)
- NREP (neuronal regeneration related protein)
- ADH5 (alcohol dehydrogenase 5 (class III), chi polypeptide)
- LAMA4 (laminin subunit alpha 4)
- CD93 (CD93 molecule)
- PMP22 (peripheral myelin protein 22)
- ADCY2 (adenylate cyclase 2)
- CCR9 (C-C motif chemokine receptor 9)
- RBM15B (RNA binding motif protein 15B)
- ZNF132 (zinc finger protein 132)
- ST3GAL6 (ST3 beta-galactoside alpha-2,3-sialyltransferase 6)
- CD44 (CD44 molecule (IN blood group))
- GPC1 (glypican 1)
- IRS4 (insulin receptor substrate 4)
- C1orf54 (chromosome 1 open reading frame 54)
- SH3BP5 (SH3 domain binding protein 5)
- AKAP13 (A-kinase anchoring protein 13)
- FNDC4 (fibronectin type III domain containing 4)

Down-regulated or lower (69):
ALDH18A1, AP3S2, APMAP, ASAH1, ATP5MG, BAD, BCAT1, BLNK, BLOC1S1, C6orf62, CADM4, CARD10, CD4, CD55, CDC14B, CDC16, CHN2, COPS7B, COPS8, CPNE6, CTNNA1, DAXX, DTX2, EED, ERC2,
ESR1, FKBP1A, GAL, GRK3, HESX1, HLA-DRA, HTR3A, HTR5A, IDH3A, IL15, IL16, ITCH, ITGA2B, KCNA3, KRT19P2, LHCGR, LINC00574, LMF2, LPAR2, LSR, MAB21L1, MDN1, NALF2, NPAS2, NPTN,
NRXN2, OXCT1, P2RY14, PIK3CA, PLEKHH3, PLP1, PLS3, RBCK1, RRN3, RTN3, SLC27A3, SUV39H1, TALDO1, TANC2, TEAD3, TMEM230, VIPAS39, ZNF821, ZNF862
